# 9hr methylene dianiline

Organism: Rattus norvegicus
Source: Enrichr library TG GATES 2020
Set type: genes differentially expressed in rat or human cells and tissues after a compound
Resource: https://toxico.nibiohn.go.jp/english/

Genes (1452):
Aass, Abat, Abca1, Abca8, Abcb11, Abcb1a, Abcc3, Abcc4, Abcc9, Abce1, Abcg5, Abcg8, Abhd10, Abhd14a, Abhd2, Abhd5, Abhd6, Abi3bp, Acaca, Acad11, Acat2, Acbd4, Acbd5, Acbd6, Acer2,
Ackr4, Acly, Acmsd, Aco2, Acot12, Acp1, Acsl1, Acsl3, Acss2, Actg1, Adamts7, Adamts9, Adamtsl4, Adap2, Add3, Adgrf5, Adgrl2, Adgrv1, Adh1c, Adh4, Adipor2, Adora2b, Adprm, Adra1b, Adra2b,
Adrm1, Afap1l2, Afg3l2, Afmid, Afp, Ago2, Agpat2, Agpat3, Agtr1a, Agtrap, Aimp2, Ak4, Ak6, Akip1, Akr1b15, Akr1c3, Akr1e2, Alad, Alas1, Aldh1a3, Aldh1a7, Aldh1l1, Aldh1l2, Aldh3a2, Aldh5a1,
Aldoa, Alg10, Alkbh1, Alkbh2, Alkbh3, Alpl, Als2cl, Alyref, Amacr, Anapc2, Angptl2, Angptl4, Angptl6, Ank3, Ankrd44, Ankrd46, Anks4b, Ano9, Anpep, Anxa7, Ap1s3, Apbb2, Apcdd1, Api5, Aplp1,
Apobec1, Apol7a, Aqp9, Arfgef2, Arfip1, Por, Arhgap21, Arhgap26, Arhgap6, Arhgef26, Arl4a, Armc9, Armcx3, Arpc5l, Arpp19, Arrdc3, Arrdc4, Arsa, Arvcf, Asb5, Asb8, Asf1a, Asl, Aspg, Asph,
Atad3a, Atf3, Atf5, Atg2a, Atosa, Atp11c, Atp1b1, Atp23, Atp2b1, Atp6v1h, Atp8b4, Atrn, Atxn7l1, Azin1, B3gnt2, B4galt5, Bag3, Baz1a, Bbs2, Bbs9, Bcar1, Bcat1, Bckdk, Bcl10, Bcl11b,
Bcl2l1, Bclaf3, Bco1, Bdh1, Bet1l, Bfar, Bgn, Bkgd, Bmf, Bmp5, Bola2, Bola3, Bop1, Bri3, Brix1, Btaf1, Btbd2, Btbd3, Btg2, Btg3, Bub1, Bud23, C10h5orf15, C11h21orf91, C15h14orf93,
C18h18orf54, C1h11orf24, C1h19orf12, C1qtnf5, C5h1orf210, C5h8orf34, C5l1, Ca14, Ca8, Cacna1f, Cadm1, Calcrl, Capn5, Cars2, Cavin3, Cbll1, Cby1, Cc2d2a, Ccar1, Ccdc112, Ccdc120, Ccdc66, Ccdc80, Ccdc86, Ccl21,
Ccl24, Ccl26, CCL27A, Ccl3, Ccn2, Ccnb1, Ccnd1, Ccne2, Ccng1, Ccnyl1, Cct3, Cct6a, Cct8, Cd163, Cd1d1, Cd93, Cdadc1, Cdc34, Cdc37l1, Cdc42ep1, Cdc42se1, Cdc50b, Cdh2, Cdip1, Cdk14,
Cdkn1a, Cdr2, Ceacam1, Cebpd, Cebpz, Cemip, Cenpn, Cep76, Cetn2, Cfap20, Ch25h, Chac2, Chd1l, Chdh, Chek1, Cherp, Chic1, Chic2, Chmp1b, Chn2, Chordc1, Chpf2, Cisd2, Cited2, Cks1b,
Clcn3, Cldn10, Cldnd1, Clec2d2l2, Clock, Cltb, Cmip, Cmtm8, Cndp1, Cnksr3, Cnot9, Coa5, Coa7, Cobl, Cobll1, Cog5, Col14a1, Col1a2, Col3a1, Col5a1, Col6a1, Col6a2, Col6a3, Colec11, Colec12,
Coq8a, Cpa3, Cpap, Cpb1, Cpsf6, Cpt1a, Crb3, Creb3, Crebzf, Crim1, Crip2, Crls1, Crym, Csgalnact1, Csgalnact2, Cstf2t, Ctc1, Ctdp1, Ctdspl, Cth, Ctnnal1, Ctps1, Ctsl, Ctss, Cwc22,
Cxadr, Cxcl1, Cxcl10, Cxcl12, Cxcl9, Cybrd1, Cyfip2, Cyp1a1, Cyp1a2, Cyp26b1, Cyp2j3, Cyp51, Cyp7a1, Cyp8b1, Cyria, Dars2, Dbp, Dbt, Dcakd, Dcn, Dctn1, Ddah1, Ddb2, Ddx19b, Ddx21,
Ddx39a, Ddx52, Ddx60, Dedd2, Dennd2a, Deptor, Dhcr7, Dhdds, Dhrs3, Dhx30, Dhx58, Dipk1a, Dlgap1, Dnaaf9, Dnajb1, Dnm1l, Dnmbp, Dock10, Dot1l, Dph3, Dpys, Dpysl2, Dram2, Drgx, Dstl1,
Dtx4, Dus1l, Dusp1, Dusp19, Dusp2, Dusp5, Dync1h1, E2f5, Eaf1, Ech1, Echdc3, Ecm1, Ecpas, Ect2, Edem1, Ednra, Eef2k, Efemp2, Efhd1, Efna5, Egr1, Egr2, Eif1a, Eif1ad, Eif1ax,
Eif1b, Eif2b3, Eif2b4, Eif2s1, Eif3b, EIF3J1, Eif4e3, Eif6, Elapor1, Elf1, Elk4, Ell2, Elovl6, Emc6, Emc9, Emid1, Emilin1, Enc1, Entpd5, Eogt, Eola1, Epb41l5, Epha3, Eppk1, Eprs1,
Erc1, Erh, Erlin1, Esm1, Etfrf1, Etl4, Etnk1, Etnk2, Ets2, Etv1, Etv3, Eva1a, Eva1b, Eva1c, Evc, Evi5, Ext1, Extl1, Faap20, Fabp12, Fabp5, Fads1, Fads2, Fam110c, Fam111a,
Fam149a, Fam171b, Fam180a, Fam216a, Fam53b, Fam89a, Fam91a1, Fam98a, Fam98b-ps1, Fasn, Fastkd2, Fastkd5, Fat1, Faxdc2, Fbln5, Fbn1, Fbxl17l1, Fbxl3, Fbxl6, Fbxo22, Fbxo30, Fdft1, Fdps, Fdx2, Fem1c,
Fgl2, Flad1, Fmo1, Fmo4, Fmo5, Fn3k, Fn3krp, Fndc3a, Foxa2, Foxf1, Foxn3, Foxp1, Frmd6, Frmpd4, Fstl1, Fubp1, Fxyd6, Fyb1, G0s2, G6pc2, Gadd45b, Galm, Galnt11, Gar1, Gart,
Gas5, Gask1b, Gbe1, Gbp7, Gca, Gck, Gclc, Gcnt2, Gdf15, Gfra3, Gga2, Ggct, Ghitm, Ghrl, Gjb2, Gls, Glyat, GM28035, GM50478, Gmfb, Gmps, Gna14, Gnai3, Gnat1, Gnl2,
Gnl3, Gnmt, Golm1, Gorab, Gosr1, Got1, Gpam, Gpcpd1, Gphn, Gpm6a, Gpr68, Gpt2, Gpx2, Gpx3, Gpx7, Grhl1, Gsap, Gsr, Gsta3, Gstm3, Gstm4, Gtf2h1, Gtpbp4, Gucd1, Gucy1a1,
Gucy1b1, Gucy1b2, Gulo, H6pd, Hacl1, Hagh, Hamp, Hao2, Hccs, Hdac11, Hdc, Hdhd3, Heatr1, Heatr6, Hectd2, Herc3, Herc6, Hes1, Hes6, Hey1, Hgs, Hjv, Hlcs, Hmcn1, Hmgcs1,
Hmgcs2, Hmmr, Hnrnpd, Hnrnpdl, Hnrnpll, Hnrnpm, Homer1, Hook3, Hopx, Hps6, Hsd17b2, Hsd17b7, Hsf2, Hsf4, Hspa13, Hspa1a, Hspb8, Hsph1, Htatip2, Hyal2, Hycc2, Hykk, Icam1, Id4, Idh3a,
Idi1, Ier2, Ier5, Ifgga2l1, Ifi44, Igf2bp3, Igfals, Igfbp1, Igfbp2, Igfbp3, Igfbp7, Igsf10, Igtp, Ikzf5, Il15, Il1r1, Il34, Ildr2, Imp3, Impa2, Impact, Ing1, Inhba, Inhbc, Inhbe,
Inpp1, Inpp4a, Inpp5b, Insig1, Insig2, Ints6l, Ipo13, Ipo5, Irak1, Irak2, Irf1, Irgm2, Irs2, Irx1, Islr, Itga7, Itgb3, Itgb5, Itpa, Itpr1, Iws1, Jarid2, Jmjd6, Jun, Junb,
Jund, Kalrn, Kank1, Kank2, Kcmf1, Rerg, Kcnj15, Kcnk5, Kctd20, Kctd9, Kdm8, Khdrbs3, Kiaa0232, Kiaa1191, Kif21a, Klf12, Klf15, Klf4, Klf6, Klhl23, Kmo, Krcc1, Krt18, Krt87, Kti12,
L3hypdh, Lama2, Lama3, Lap3, Large1, Ldaf1, Ldlr, Lenep, Leo1, Lepr, Leprot, Lgals1, Lgals2, Lgals3, Lgals3bp, Lgalsl, Lgr4, Lgsn, Lhfpl1, Lhx2, Lima1, Limk2, Lin54, Lin7a, Lipa,
Litaf, Lix1l, LOC100361067, LOC100366216, LOC100909491, LOC100910558, LOC100910973, LOC100912002, LOC100912041, LOC100912167, LOC100912602, LOC102546432, LOC102547242, LOC102547700, LOC102550246, LOC102550824, LOC102551991, LOC102552343, LOC102554026, LOC102555400, LOC501038, Lonp2, Loxl1, Lpcat3, Lpin1,
Lrat, Lrg1, Lrp3, Lrrc8d, Lrrfip1, Lrrfip2, Lrrn3, Lsm8, Ltv1, Lurap1l, Mab21l3, Macir, Mafb, Maff, Mafg, Mafk, Maged1, Maged2, Mal2, Mamdc2, Manba, Manea, Map2k6, Map3k12, Map3k20,
Map7d1, Mapk9, Mapkapk2, Mapre1, Mapre3, Marcks, Mbnl3, Mboat1, Mcf2l, Mcm10, Mcm3ap, Mcm6, Mcpt1, Mcts2, Mdm2, Me1, Med15, Med29, Med7, Meis1, Mest, Mettl15, Mettl23, Mgarp, Mgat2,
Mgat4b, Mgll, Mia3, Midn, Mitd1, Mlxipl, Mmp15, Mmp16, Mmp2, Mmp3, Mmrn2, Mpdz, Mphosph6, Mpi, Mplkip, Mrpl47, Mrpl49, Mrps18b, Mrps2, Mrps34, Mrps35, Mrto4, Msmo1, Mst1, Mtap,
Mtch2, Mthfd1, Mthfr, Mtmr7, Mtpap, Mvd, Mvp, Mx1, Mxi1, Mxra8, Mybbp1a, Mybl1, Myc, Mycbp2, Myl9, Mylk, Myo1b, N4bp2l1, Naa10, Naa16, Naa20, Naa25, Naa40, Nab2, Nabp1,
Nags, NAIP3, Nap1l1, Nars1, Nat8, Nat8f4, Nat8f5, NAT8F6, Ncapd2, Ncdn, Nceh1, Ndc1, Nde1, Ndufa5, Ndufaf4, Cdk8, Negr1, Nek6, Neu2, Neurl3, Nfe2, Nfe2l2, Nfib, Nfkbib, Nfkbiz,
Nhsl3, Nid2, Nif3l1, Nifk, Nip7, Nlrx1, Nmnat3, Nmrk1, Nob1, Noc2l, Nol9, Nolc1, Nop56, Nop58, Nos1ap, Nostrin, Nox4, Nploc4, Nprl2, Nqo1, Nqo2, Nr0b2, Nr1h3, Nr1h4, Nr1i3,
Nr3c1, Nr4a3, Nrbp2, Nrep, Nrg1, Nrp1, Nsdhl, Nsfl1c, Nt5e, Ntng1, Ntpcr, Nudt18, Nudt4, Nufip1, Nufip2, Nup153, Nup93, Nupr1, Nus1, Nxt2, Oaz2, Ociad2, Ocln, Ogfrl1, Olfml1,
Olfml3, Olr1, Onecut2, Opa3, Orc4, Orm1, Ormdl3, Osbpl11, Osgin1, Otud1, Otud6b, Otud7b, Oxld1, P2ry1, P2ry14, Pa2g4, Pabpc1l2a, Pak1ip1, Palm2akap2, Palmd, Pamr1, Pank1, Pank3, Paqr7, Paqr9,
Pard6b, Parl, Parp16, Paxip1, Pcbp2, Pcdh18, Pcdha12, Pcgf6, Pcmt1, Pcmtd1, Pcolce, Pcsk6, Pcsk9, Pdcd11, Pdcd4, Pde4b, Pde4dip, Pdgfa, Pdgfra, Pdha1, Pdia4, Pdp1, Pdp2, Peli2, Per2,
Per3, Pgam5, PGAME1, Pgap2, Pgrmc2, Pgs1, Phf23, Phlda1, Phlda2, Phtf1, Pigy, Pik3ap1, Pip4k2a, Pip4p2, Pisd, Pitpnb, Pitpnm2, Pklr, Pla1a, Pla2g12a, Plaa, Plaur, Plcb1, Plcxd2, Plekha1,
Plekha4, Plekhb1, Plpp2, Plpp3, Plrg1, Plscr1, Plxnb2, Plxnd1, Pmepa1, Pmm1, Pmm2, Pmvk, Pnkd, Pno1, Pnpla3, Pnpo, Pnrc1, Pofut2, Pola2, Polr1a, Polr1e, Polr1f, Polr3e, Polr3g, Ppan,
Ppdpf, Ppfibp1, Ppfibp2, Ppic, Ppil3, Ppl, Ppp1r12a, Ppp1r14a, Ppp1r15a, Ppp1r15b, Ppp1r3b, Ppp2cb, Ppp2r5c, Ppp4r1, Pprc1, Preb, Prelid2, Prelid3b, Prelp, Prkaa1, Prkar2a, Prkd3, Prkra, Prkx, Prmt2ip,
Prpf38a, Prps1, Prss23, PRSS43, Prxl2c, Psd3, Psma1, Psma2, Psma4, Psma5, Psma7, Psmb2, Psmb3, Psmc1, Psmc2, Psmc3, Psmc4, Psmc5, Psmc6, Psmd1, Psmd11, Psmd12, Psmd13, Psmd14, Psmd3,
Psmd4, Psmd6, Psmd7, Psme4, Psmg2, Ptdss2, Ptger3, Ptgr1, Ptgs2, Pth1r, Ptpn2, Ptpn21, Ptprd, Ptprf, Ptprm, Ptprn, Ptrh2, Pus3, Pvr, Pxdn, Qsox1, R3hdm2, Rab17, Rab35, Rab40b,
Rab5if, Rab6a, Rad17, Rai14, Ralgapb, Ramp1, Ranbp10, Ranbp2, Rangrf, Rap2c, Rapgef5, Rarres1, Rars1, Rasd1, Rasgef1b, Rasgrp2, Rassf1, Rbbp8, Rbm39, Rbms2, Rbms3, Rbpms, Rbx1, Rcan1, Rcan2,
Rcbtb1, Rcc1l, Rchy1, Rcn1, Rcor3, Reck, Rell1, Reln, Rem2, Reps2, Retreg1, RGD1559600, Rgs2, Rhbdd1, Rhbdf1, Rhpn2, Rif1, Rin2, Ripk1, Ripk2, Rnd1, Rnd3, Rnf141, Rnf149, Rnf151,
Rnf170, Rnf181, Rnls, Rnmt, Rpa1, Rpf2, Rpp30, Rps6ka5, Rpusd3, Rraga, Rrp12, Rrp15, Rrs1, RT1-S3, Rtn4, Rtn4rl1, Rtp3, Rufy3, S100a8, S1pr1, Sack1h, Samd4b, Sc5d, Scn1b, Scnm1,
Scyl3, Sdad1, Sdc2, Sds, Sema3c, Sema3d, Senp2, Senp7, Serpina7, Serpine1, Serpine2, Sertad1, Sertad3, Sesn1, Setd4, Sfi1, Sfpq, Sfxn5, Sgf29, Sh2d4a, Sh3bp4, Sh3bp5l, Sh3yl1, Shank2, Shc1,
Shf, Shisa3, Shtn1, Siglecg, Slain2, Slc13a2, Slc13a4, Slc13a5, Slc16a1, Slc16a12, Slc16a13, Slc16a6, Slc17a2, Rfc1, Slc19a2, Slc1a2, Slc1a4, Slc20a1, Slc20a2, Slc22a23, Slc22a25, Slc22a4, Slc22a7, Slc22a8, Slc25a10,
Slc25a23, Slc25a29, Slc25a42, Slc25a45, Slc25a51l1, Slc26a1, Slc29a1, Slc2a5, Slc30a10, Slc30a7, Slc34a2, Slc35d2, Slc35e1, Slc39a10, Slc3a2, Slc41a1, Slc41a2, Slc46a1, Slc6a6, Slc7a1, Slc7a11, Slco1b2, Slco2a1, Slfn5, Slpi,
Smad5, Smarca2, Smim1, Smim26, Smlr1, Smn1, Smoc1, Smtn, Snap29, Snapc3, Snrpb2, Snrpd3, Snx18, Socs5, Sod3, Sord, Sorl1, Sowahb, Sowahc, Sox4, Sparc, Sparcl1, Sphk2, Spin4, Spry2,
Spryd7, Spsb3, Spsb4, Sptan1, Sptbn2, Sptlc2, Sptssa, Sqle, Sqstm1, Srpx, Srsf1, Srsf2, Srxn1, St3gal1, St3gal6, St8sia3, Stac3, Stard13, Stat2, Stat3, Steap1, Steap2, Steap4, Stim2, Stk17b,
Stn1, Sult1c3, Dst, SUPT3, Syncrip, Syne1, Syne2, Sys1, Taf1d, Tank, Tars3, Tasor2, Tasp1, Tatdn2, Tbc1d14, Tbc1d15, Tbc1d31, Tbl3, Tbrg4, Tbx3, Tcea3, Tceal1, Tcf21, TCPM1, Tdg,
Tdrd3, Tef, Tent2, Tfe3, Tfpi2, Tgfbi, Tgif1, TGIF2LX1, Tgm1, Thbd, Them4, Thg1l, Thnsl1, Thnsl2, Tifa, Timeless, Timm17a, Timm8a1, Timm9, Timp1, Tiprl, Tjp2, Tle2, Tle4, Tm2d3,
Tma16, Tmcc1, Tmem140, Tmem150c, Tmem161b, Tmem163, Tmem178a, Tmem184b, Tmem204, Tmem218, Tmem39a, Tmem41a, Tmem47, Tmem50b, Tmem62, Tmem86a, Tmem9, Tmprss2, Tmtc1, Tnfaip1, Tnfaip2, Tnfaip3, Tnfrsf11b, Tnfrsf12a, Tnfrsf1a,
Tnfrsf1b, Tnfsf12, Tnip2, Tom1l1, Tom1l2, Tom1l3, Tomm20, Topbp1, Tp53i11, Tp53i13, Tp53rkb, Tpm2, Tppp, Trak2, Trappc13, Trib1, Trim26, TRIM34B, Trim35, Trim36, Trim37, Trmt6, Trmt61a, Trpc2, Trub1,
Tsc22d1, Tsc22d2, Tsc22d3, Tsku, Tsr1, Tst, Ttc1, Ttc36, Ttc8, Ttpal, Tuba4a, Tubb2a, Tubb4b, Tubb6, Tut4, Twf1, Txndc16, Txnl1, Txnrd1, Txnrd3, Tyw1, U2af1, U2af1l4, Uap1l1, Ubac1,
Ube2d1, Ube2f, Ube2g2, Ube2k, Ube2o, Ube2v2, Ubtd2, Ubxn2a, Ubxn4, Ufd1, Ufl1, Ugcg, Ugt2b1, Ugt2b34, Unc119, Unkl, Usp14, Usp46, Usp8, Uspl1, Utp14a, Utp18, Utp20, Veph1, Vipr1,
Vnn1, Vps37a, Vstm4, Wars1, Wdr12, Wdr43, Wdr46, Wdr70, Wfdc3, Wsb1, Wwc2, Wwc3, Xiap, Xpo4, Xylb, Ybx3, Zbtb42, Zbtb7b, Zdhhc13, Zdhhc23, Zdhhc7, Zfand2a, Zfand5, Zfp143, Zfp213,
Zfp354a, Zfp367, Zfp385b, Zfp395, Zfp420, Zfp426, Zfp467, Zfp518b, Zfp622, Zfp639, Zfp655, Zfp664, Zfp704, ZFP750, Zfp770, Zfp800, Zfp90, Zfp955a, Zfpm1, Zfyve21, Zmym5, Zmynd8, ZNF436, Znrf3, Zrsr2-ps1,
Zscan5b, Zwint
